# fenspiride-7298

Organism: Homo sapiens
Source: Harmonizome dataset CMAP Signatures of Differentially Expressed Genes for Small Molecules
Set type: small molecule perturbation
Association: gene-small molecule associations by differential expression of gene following small molecule perturbation
Measurement: gene expression by microarray

Increased expression (99):
STAG3L4, ITGB2, SLC37A1, FUT6, KCNAB1, PEX5, TTLL7, LILRB2, FLJ11292, BAZ1B, CEACAM7, PTPN21, MAPK14, PAQR6, NAG18, ZNF446, LILRB3, RGS9, SSX3, HAPLN1, RAB11FIP3, RAD23B, BMP8A, TSPYL2, IL1RN,
IDUA, SENP3, ELAC2, PRSS16, CCL5, CCDC88C, WIPF1, LSM4, OVGP1, TNS1, LY6D, MAPT, DENND4A, SARM1, CES1, GRM8, TIMM8A, NUDT6, TTLL1, TLN2, FLT4, FLT3LG, ZBTB7A, SP100, SYNJ2,
KIF5C, ZNF253, VAMP1, SERGEF, MELTF, TMEM63A, EGFR, NPIPB15, EYA3, MARS1, TJAP1, SOX2, MFAP3L, HAUS5, PLXNB3, CASP5, LTC4S, GPR107, SVEP1, C22orf46P, SCAND2P, ZFAND5, UTY, PLEKHB1, RPGRIP1L,
SOS2, CEP162, TNFRSF25, EDNRA, ITGB5, LRRK1, PTGER3, GRTP1, CCNO, PSD4, TLX3, PCOTH, HDAC9, AASS, CLCN6, TM2D1, RAB4B, NNMT, SPOCK3, EIF3F, TNFRSF11B, ZNF440, GPC1, POLDIP3

Decreased expression (98):
- BCL11B (BCL11 transcription factor B)
- SUGCT (succinyl-CoA:glutarate-CoA transferase)
- POR (cytochrome p450 oxidoreductase)
- ADPRM (ADP-ribose/CDP-alcohol diphosphatase, manganese dependent)
- SPATA7 (spermatogenesis associated 7)
- KATNBL1 (katanin regulatory subunit B1 like 1)
- ATP8B1 (ATPase phospholipid transporting 8B1)
- EEF2KMT (eukaryotic elongation factor 2 lysine methyltransferase)
- MRPL44 (mitochondrial ribosomal protein L44)
- SLC22A4 (solute carrier family 22 member 4)
- CTSK (cathepsin K)
- BICRA (BRD4 interacting chromatin remodeling complex associated protein)
- ATG16L1 (autophagy related 16 like 1)
- RNF125 (ring finger protein 125)
- PACSIN3 (protein kinase C and casein kinase substrate in neurons 3)
- TMEM242 (transmembrane protein 242)
- TKFC (triokinase and FMN cyclase)
- LIMS2 (LIM zinc finger domain containing 2)
- PUS7L (pseudouridine synthase 7 like)
- MAST3 (microtubule associated serine/threonine kinase 3)
- AFAP1 (actin filament associated protein 1)
- DLK1 (delta like non-canonical Notch ligand 1)
- CIAO3 (cytosolic iron-sulfur assembly component 3)
- SLC27A5 (solute carrier family 27 member 5)
- AKTIP (AKT interacting protein)
- IGFLR1 (IGF like family receptor 1)
- SPAG7 (sperm associated antigen 7)
- NUS1P3 (NUS1 pseudogene 3)
- NFKBIE (NFKB inhibitor epsilon)
- CCNT1 (cyclin T1)
- AP1AR (adaptor related protein complex 1 associated regulatory protein)
- ODR4 (odr-4 GPCR localization factor homolog)
- SLC30A1 (solute carrier family 30 member 1)
- DCAF4 (DDB1 and CUL4 associated factor 4)
- H2AC17 (H2A clustered histone 17)
- KIAA0319L (KIAA0319 like)
- NUP42 (nucleoporin 42)
- ETNK2 (ethanolamine kinase 2)
- RAB33B (RAB33B, member RAS oncogene family)
- PPT2 (palmitoyl-protein thioesterase 2)
- FGD6 (FYVE, RhoGEF and PH domain containing 6)
- ZNF16 (zinc finger protein 16)
- FAM193B (family with sequence similarity 193 member B)
- NDRG4 (NDRG family member 4)
- PLCB3 (phospholipase C beta 3)
- NDUFAF7 (NADH:ubiquinone oxidoreductase complex assembly factor 7)
- JCAD (junctional cadherin 5 associated)
- AKR1B1 (aldo-keto reductase family 1 member B)
- TNNI3 (troponin I3, cardiac type)
- EDC3 (enhancer of mRNA decapping 3)
- IL17RA (interleukin 17 receptor A)
- VCPIP1 (valosin containing protein interacting protein 1)
- PIM2 (Pim-2 proto-oncogene, serine/threonine kinase)
- TMEM209 (transmembrane protein 209)
- ABTB2 (ankyrin repeat and BTB domain containing 2)
- RASA2 (RAS p21 protein activator 2)
- SLC35C1 (solute carrier family 35 member C1)
- DDX60 (DExD/H-box helicase 60)
- HSPB8 (heat shock protein family B (small) member 8)
- IRS2 (insulin receptor substrate 2)
- PLA2G7 (phospholipase A2 group VII)
- SH3TC2 (SH3 domain and tetratricopeptide repeats 2)
- HINFP (histone H4 transcription factor)
- SLC25A10 (solute carrier family 25 member 10)
- CYP17A1 (cytochrome P450 family 17 subfamily A member 1)
- HSD3B2 (hydroxy-delta-5-steroid dehydrogenase, 3 beta- and steroid delta-isomerase 2)
- CSK (C-terminal Src kinase)
- ZNF354A (zinc finger protein 354A)
- FKBP1B (FKBP prolyl isomerase 1B)
- TRMT2A (tRNA methyltransferase 2A)
- PCOLCE (procollagen C-endopeptidase enhancer)
- DEF6 (DEF6 guanine nucleotide exchange factor)
- SUGP1 (SURP and G-patch domain containing 1)
- DGAT1 (diacylglycerol O-acyltransferase 1)
- ST6GALNAC4 (ST6 N-acetylgalactosaminide alpha-2,6-sialyltransferase 4)
- RPS17P5 (ribosomal protein S17 pseudogene 5)
- F3 (coagulation factor III, tissue factor)
- FAM222B (family with sequence similarity 222 member B)
- CST6 (cystatin E/M)
- ELP3 (elongator acetyltransferase complex subunit 3)
- MAP3K20 (mitogen-activated protein kinase kinase kinase 20)
- STAR (steroidogenic acute regulatory protein)
- CLDN7 (claudin 7)
- TUBGCP5 (tubulin gamma complex component 5)
- B4GALT2 (beta-1,4-galactosyltransferase 2)
- CAPN15 (calpain 15)
- MANBA (mannosidase beta)
- ZNF574 (zinc finger protein 574)
- ZNF562 (zinc finger protein 562)
- HLX (H2.0 like homeobox)
- OPA3 (outer mitochondrial membrane lipid metabolism regulator OPA3)
- CFAP69 (cilia and flagella associated protein 69)
- PLD2 (phospholipase D2)
- CILK1 (ciliogenesis associated kinase 1)
- RPL23AP32 (ribosomal protein L23a pseudogene 32)
- MAFG (MAF bZIP transcription factor G)
- CHMP6 (charged multivesicular body protein 6)
- ADGRF1 (adhesion G protein-coupled receptor F1)
